Organism: Rattus norvegicus
Source: Enrichr library TG GATES 2020
Set type: genes differentially expressed in rat or human cells and tissues after a compound
Resource: https://toxico.nibiohn.go.jp/english/

Genes (20):
Cmc1, Bcl6, Cyp3a9, Trib3, Paqr9, Dhx9, Hamp, Fam117b, Mest, LOC102553824, Egr1, Cyp7a1, LOC102547700, Luc7l1, Ltbp1, Fabp5, Sox17, Epha3, Wfdc2, Ca2

Gene list: 14d RAN
